Organism: Homo sapiens
Source: Enrichr library LINCS L1000 Chem Pert
Set type: genes differentially expressed after treatment with a drug or compound
Resource: https://clue.io/

Up-regulated or higher (49):
- GABRR2 (gamma-aminobutyric acid type A receptor subunit rho2)
- ATP2B2 (ATPase plasma membrane Ca2+ transporting 2)
- ITGA2B (integrin subunit alpha 2b)
- APOE (apolipoprotein E)
- IL15 (interleukin 15)
- INTS9 (integrator complex subunit 9)
- ACVR1B (activin A receptor type 1B)
- HMGA2 (high mobility group AT-hook 2)
- BIN3 (bridging integrator 3)
- INO80B (INO80 complex subunit B)
- PPP1R7 (protein phosphatase 1 regulatory subunit 7)
- ALDH18A1 (aldehyde dehydrogenase 18 family member A1)
- CDH3 (cadherin 3)
- KCNF1 (potassium voltage-gated channel modifier subfamily F member 1)
- TRAM2 (translocation associated membrane protein 2)
- PRPF18 (pre-mRNA processing factor 18)
- CCND2 (cyclin D2)
- FZR1 (fizzy and cell division cycle 20 related 1)
- XK (X-linked Kx blood group antigen, Kell and VPS13A binding protein)
- NPHP4 (nephrocystin 4)
- POLR2I (RNA polymerase II subunit I)
- LDB3 (LIM domain binding 3)
- EXT1 (exostosin glycosyltransferase 1)
- KAZALD1 (Kazal type serine peptidase inhibitor domain 1)
- TM9SF1 (transmembrane 9 superfamily member 1)
- TFB2M (transcription factor B2, mitochondrial)
- IMPG1 (interphotoreceptor matrix proteoglycan 1)
- SPICE1 (spindle and centriole associated protein 1)
- SASH3 (SAM and SH3 domain containing 3)
- AOX1 (aldehyde oxidase 1)
- LIMCH1 (LIM and calponin homology domains 1)
- NCR1 (natural cytotoxicity triggering receptor 1)
- IFI44L (interferon induced protein 44 like)
- WWOX (WW domain containing oxidoreductase)
- ZNF329 (zinc finger protein 329)
- AKAP13 (A-kinase anchoring protein 13)
- TNFRSF11B (TNF receptor superfamily member 11b)
- PRKCI (protein kinase C iota)
- UCP3 (uncoupling protein 3)
- ATP6V0C (ATPase H+ transporting V0 subunit c)
- NRP2 (neuropilin 2)
- LILRB3 (leukocyte immunoglobulin like receptor B3)
- CHAC1 (ChaC glutathione specific gamma-glutamylcyclotransferase 1)
- HACL2 (2-hydroxyacyl-CoA lyase 2)
- UBR7 (ubiquitin protein ligase E3 component n-recognin 7)
- WASHC3 (WASH complex subunit 3)
- OSBPL7 (oxysterol binding protein like 7)
- KCNJ16 (potassium inwardly rectifying channel subfamily J member 16)
- CEP76 (centrosomal protein 76)

Down-regulated or lower (25):
DYNC2LI1, CYP3A7, CNMD, DHRS2, ASMTL, ATG3, AGRN, DRD1, CDC14B, APOOL, GATA3, CHRNG, DNAH17, EDNRB, C6orf62, DOCK6, AP3S2, CRB1, PTGER4, DCTN5, CACNB1, GOLGB1, KDSR, PSMC6, PSMA7

Gene set: CPC004 HA1E 24H-pre-084 hydrochloride-10.0
